Organism: Homo sapiens
Source: Harmonizome dataset LINCS L1000 CMAP Chemical Perturbation Consensus Signatures
Set type: small molecule perturbation
Association: gene-small molecule associations by differential expression of gene following small molecule perturbation
Measurement: gene expression by L1000 assay

Increased expression (187):
HBB, TRIAP1, HBD, ONECUT2, AOAH, LPAR6, TIMCC, MRPL2, GTF3A, STXBP2, LST1, HCRT, RIMS1, NXT1, HOXD12, PAK1IP1, KCNC4, ADAMTS8, PIGQ, CRYBB3, MYL6B, RPIA, PPP1R37, GABRG3, SCNN1D,
PRICKLE3, CINP, NCOA2, DIMT1, FNDC8, EIF4E, NHP2, MYO1F, LYRM1, CCIN, WSCD1, TIMM50, NT5M, EMC6, PLEKHF1, FBXW10B, EMID1, CHRNA1, CD7, PCDHGA1, ATP2A1, TSKS, PDE5A, PRDM16, TMEM209,
ADRB1, C12orf43, FEZ1, CACNA1S, RAB40AL, ABO, LATS1, WSCD2, DAB1, MAP3K20, BPY2, TRPM2, NSL1, ANKRD2, MRPL24, POU3F3, TRPC3, FAT2, RASIP1, GZMM, ADH5, THYN1, PRKCI, TSSC4, LY86,
NEUROD4, PRAMEF11, MRPS15, SURF2, ARHGAP28, LY6G6D, COPS7B, CST2, HIGD1B, STX8, KCNJ9, SLC24A2, GEMIN6, VSX1, ACTL7B, PRM1, SCN2A, PRDM8, KCNJ12, KLHL29, LFNG, KRT23, DENND1A, LSM12, SCN1B,
HCRTR2, PLA2G2E, PSTPIP2, CD300A, OR7C1, CATSPERG, ZBTB22, TMSB4Y, ACOT9, ABHD8, MRPL9, TEX13A, FGF3, OPRM1, LRRN3, TRMT61B, HEYL, LSM14A, PAX1, LHX5, INSL3, ACHE, LIM2, NEU2, NFU1,
ELOA2, RNASEH2B, GRTP1, COX10, KEL, OBP2A, SPTB, NTHL1, TRPM1, FKBP8, GNAT1, LENEP, GLRA1, JPH3, NPHS1, PRLH, SMARCD3, MYH1, MRPL41, H3-4, SLC1A7, GPX1, ETV3, LLPH, PRDM9,
SEC14L3, DDX47, UBE2N, TNNT3, SLC19A4P, H1-1, PMS2P4, SLC14A2, OMP, RWDD2B, VWA1, KCNQ4, NNMT, TRAT1, SIRT5, C1orf216, CBX3, ITGB2, KCNB2, EXTL1, GNRH2, DNAH17, AKIP1, COX16, GADD45A,
ST7L, PRPS1L1, NMT2, GPR45, ANGPT1, APOBEC2, RHBDL1, BIRC5, TNFRSF1B, HTR3B, GIMAP6, COL4A1

Decreased expression (213):
HSP90B1, CRELD2, PDIA4, COPA, HERPUD1, SDF2L1, SEL1L, AHSA1, PDIA6, ACSL3, HYOU1, DIP2C, XBP1, SETD5, NACA, SLC35B1, ERCC5, MTMR4, FRYL, USO1, MBTPS1, ZBTB40, RPS20, EEIG1, TSC22D3,
OS9, TPR, MLXIP, CLCN6, HSPA5, AP3B1, RBM5, PHGDH, SYNE2, AKAP9, RPL31, PI4K2A, MBD4, DDIT4, SON, EEF1A1, GRB10, RBBP6, SLC1A4, RSRC2, CREB3L2, EIF6, PI4KA, SEC62, ARHGEF2,
PNRC1, MANF, CDK2AP2, OSBPL1A, PDXDC1, GCC1, SEC13, ATF7IP2, ACO1, ZSWIM8, PRDX1, WDR19, POU2F1, BTAF1, YTHDC1, SEC24D, LRPAP1, CLASRP, XPC, NPIPA1, AACS, MCM2, SEC63, CRELD1, CCNT2,
IFFO1, CYB5R3, GORASP2, RPL18, FKBP2, DNAJB9, RAD9A, VCP, RASA4, HIVEP1, BTN2A2, CUX1, TTC3, RFC1, CTSA, ABHD3, TPP2, NUCLEOLIN, MKNK2, COQ8A, GOLGB1, PILRB, STX16, RPS27, UPF2,
OGA, ZNF227, TBC1D2B, BAG3, DENND4C, PDE8A, ALPG, TRIP12, PCK2, DMTF1, CNOT1, C14orf132, ZNF281, SEL1L3, CRAT, ZNF778, SCD, MON1B, LSS, ZXDC, SQLE, TMEM131, HSD17B4, ABHD4, P4HB,
DAPK1, YBX1, RPS10, ZNF331, RNF103, EZR, CLCN3, ANKRD11, MCOLN3, CDK5RAP3, SREBF2, ABCD4, HMGCR, ZNF274, KCNA4, FNBP4, EP300, NEMP1, RPL28, LINS1, KIAA0513, PLCL2, MANBA, EP400, RPL7A,
ZNF510, WDR59, ARHGAP32, VPS39, MARF1, ACO2, MAP1LC3B, PITRM1, MAGT1, UPF3B, ZC3H7A, NASP, PNP, ZDHHC11, CPM, PIAS1, PER1, RPS15, UBE2V1, CALU, ZNF235, NKTR, GPBP1L1, ZNF224, LRRFIP1,
SERINC1, HDLBP, GNAI2, NPHP4, ANKZF1, ZMYND8, ALDH18A1, MED23, HNRNPDL, CLK2, AMFR, RPS24, AOC2, GARS1, ERO1B, TFG, LRBA, PABPC4, RGP1, RPL17, HSPA13, BLNK, AKAP17A, RPS6KA2, FAM20B,
PKD1P1, MAP1A, TENT5A, RPS23, GOLGA4, MICA, GPATCH8, GALNT12, FICD, HECA, HSD17B7, SLC39A14, UGDH

Gene list: BRD-K40164971
